Gene set: Oxiconazole
Species: Homo sapiens
Database: Enrichr library LINCS L1000 Chem Pert Consensus Sigs
Set type: genes differentially expressed after treatment with a drug or compound
Resource: https://maayanlab.cloud/sigcom-lincs/#/Download

Up-regulated or higher (246):
ABAT ABCC5 ACAT2 ACKR3 ADCY1 ADIRF AHCY AKR7A2 AKR7A3 ALOX5 ALPL AMIGO2 APLP2 ARHGEF40 ARNT2 ATIC ATP1A2 ATP2A3 AURKB AZGP1 BANP BID BPHL CA2 CACYBP
CBS CCL8 CCNB1 CCT2 CCT5 CD36 CDCA4 CDH1 CFD CHAC1 CHGB CHN1 CLEC7A CNPY3 COL10A1 COQ8A CPE CXCL14 CYBB CYP2A6 CYP2J2 CYP4B1 DAAM2 DAP DCTPP1
DDR2 DLK1 DNAJA1 DNAJA3 DNMT1 DNMT3A DPT DTX4 DYRK3 EEF1A2 EEF1E1 EGLN3 EIF2S3 EIF3B ELOVL6 FADS2 FAM13A FANCG FCGR2C FDFT1 FGL2 FKBP4 FOXF1 FRZB FZD10
GDF15 GINS1 GINS2 GLB1L2 GNMT GPD1L GRB7 GREM1 GSTT1 HAL HAMP HAT1 HILPDA HNRNPM HOMER2 HSPA4 HSPA6 HSPA8 HSPE1 HSPH1 ID1 IFI35 IFI6 IFIT1 IL17RB
INHBB INPP5A INSIG1 ISG15 ISYNA1 JCHAIN KCNE4 KRT20 KRT23 KRT8 L1CAM LDOC1 LMO3 LPAR2 LSM5 LY6E LYN LYZ MAPKAPK3 MB MBOAT7 MBTPS1 MCM5 MCM6 MICAL2
MLPH MME MMP2 MNDA MPO MRPL20 MS4A1 MTHFD2 MX1 MX2 MYBPC1 NADK NDUFB2 NME1 NPY1R NSFL1C NTRK2 NUDC NUP107 NVL NXT1 OAS1 OAS3 ORC1 PAFAH1B1
PAX5 PBX3 PCNA PCP4 PDGFRL PDIA4 PDZRN3 PELI1 PEX11A PHGDH PID1 PLA2G4A PLCXD1 PLEKHM1 PLXNB2 POLR2I POSTN PPFIBP2 PPOX PPP1R3C PPP1R7 PRDX2 PSCA PSMA7 PSMB2
PSMD11 PSMD14 PTP4A3 PTPRC PUF60 QPRT RAB21 RANBP1 REL RET RNASE6 RPA3 RPN1 RSAD2 RUBCNL S100A4 SAMSN1 SCGB1D2 SCGB2A1 SCUBE2 SDC1 SDC2 SDC4 SDF2L1 SECTM1
SERPINI1 SEZ6L2 SLC20A1 SLC24A3 SLC29A1 SLC43A3 SLC52A2 SLC7A5 SLCO4A1 SNRNP25 SNRPB SNX13 SRM SSB STC2 TBC1D9 TBL1XR1 TCL1A TENT4A TESK1 TFF1 TFF3 TFR2 TFRC TGFBI
TLR2 TMBIM4 TMEM63A TMT1A TNNT1 TOR3A TPBG TRIP13 TSPYL5 TST TUBA3D TUBG1 TXNDC9 UBE2C UCHL3 UFD1 UGT2B15 USP13 ZNF217 ZNF331 ZNF395

Down-regulated or lower (247):
GZMH, RDX, CTSW, KLF10, NPR3, TBC1D4, DAPK1, GALNT12, F2R, ABCB1, TFPI, CAVIN2, LDB2, RASGRP1, NR3C1, CLU, TGM2, LY6D, AHCYL2, C1S, NMT2, AHNAK, BAMBI, TSPAN8, DRC9,
CD3E, SGPL1, BMI1, BTN3A2, HOXC6, IRF4, PLS3, ABLIM1, FAM171A1, SNAP25, CCN2, TSPAN7, ATP2B4, VWA8, ZNF277, ATP8A1, ALDH3A1, TSPAN5, KLF9, KLK11, CA12, IL18, AKAP12, VWF, NUSAP1,
CDK17, FGFBP1, IL6ST, SPRR1B, PDE4D, ARHGDIB, CSGALNACT1, CD38, WWTR1, KRT14, SLC3A1, DCUN1D4, ALDH1A3, CXADR, HP, CASP10, TACSTD2, PRKCH, LMO4, AMACR, E2F2, ANXA2, IL15, CDH2, BCL3,
RALA, CD96, ATF3, PROM1, TGFBR2, GPR171, AIM2, GOLM1, CD69, CXCL5, RGS10, SERPINE2, SPRR2B, HTRA1, SPINK2, CXCL2, ERG, SERPINB2, MMP7, AKT3, CD3D, COL4A2, CIAO3, TFPI2, SERPINB4,
UBE2E1, AREG, S100A10, TCEAL9, IFI27, S100A8, IL32, ATF7IP, CELF2, MXRA7, LTF, SERPINB3, TKTL1, IL13RA2, UGCG, BCL11B, PRKCQ, SSX1, LIPG, ATP10D, TARP, RHCG, INPP5F, CLCN3, CD2,
UGT8, SCEL, ARL6IP5, LEPR, LCN2, CCN1, NRCAM, DLST, FGF9, RARRES1, PTGER4, SLC7A11, CLDND1, CD8A, RCAN1, PI3, SPON1, IGFBP2, CRYBG1, S100A7, CCL5, ALDH1A1, TRAF1, RNH1, CST7,
SRGN, AKR1B10, ANXA5, CD34, CEBPZ, TNFAIP3, GALC, KLK10, CLCA2, MAOB, FRMD4B, FHL1, GSTP1, HSPA2, LAMP3, CLDN10, RND3, ABCG2, EXTL2, DUSP5, PTCH1, GSTA4, DHRS7, FSTL1, PELI2,
FGFR4, MID1, ZNF185, ADAM10, SH3GL3, RNF11, NKG7, RELB, CYP1A1, GATA6, MMRN1, TPST2, LRBA, IFT20, PLSCR4, ARHGEF3, GNAI1, GNLY, CXCL1, HSD17B11, KLHL24, KYNU, CXCL8, PNISR, ITK,
PRF1, AGTPBP1, ZFP36, PDZK1IP1, MAL, ITM2A, SNCA, EMP1, F2RL1, PERP, ARID5B, KRT6A, TCAF1, PHACTR1, ZNF22, MGST3, S100A9, LAMA3, CAV1, ALDH9A1, TARBP1, DKK1, YPEL5, ANXA1, GAS1,
IL2RG, CXCL3, ANGPT1, SEMA4D, THSD7A, IGFBP4, TM4SF1, PALLD, SERPINB7, CAV2, LAMB1, TCTA, FN1, SLAMF1, IFI16, HOPX, ETHE1, RDH11, MAFF, ALDH1A2, TMSB15A, PDP1
